Organism: Homo sapiens
Source: Harmonizome dataset LINCS L1000 CMAP Signatures of Differentially Expressed Genes for Small Molecules
Set type: small molecule perturbation
Association: gene-small molecule associations by differential expression of gene following small molecule perturbation
Measurement: gene expression by L1000 assay

Increased expression (48):
BASP1, CXCL11, PRUNE2, LYZ, SCGB2A1, KRT18, ASRGL1, TPD52L1, SERPINB1, MAP3K5, AKR1C3, SORBS2, RAB3B, CCN2, CXCL9, GDF15, CD55, VNN1, 1060P11.3, GBP1, VCAN, RGS2, MMP7, CHI3L1, TMEM14A,
TLR4, CDC42, SLC7A11, LXN, QPCT, FHL1, BDNF, ALCAM, RHOB, GJA1, SPINK2, NNMT, LOC100505650, SPOCK1, CEMIP, SERPINB9, SEL1L3, KRT7, EEF1A2, DNAJC6, SRGN, SERPINE2, SLC38A1

Decreased expression (21):
- CDKN1B (cyclin dependent kinase inhibitor 1B)
- COL6A2 (collagen type VI alpha 2 chain)
- EDNRA (endothelin receptor type A)
- ENPP2 (ectonucleotide pyrophosphatase/phosphodiesterase 2)
- GNAS (GNAS complex locus)
- GPM6B (glycoprotein M6B)
- GRB7 (growth factor receptor bound protein 7)
- HSPA1A (heat shock protein family A (Hsp70) member 1A)
- IFITM1 (interferon induced transmembrane protein 1)
- IGL (immunoglobulin lambda locus)
- KRT5 (keratin 5)
- MAT2A (methionine adenosyltransferase 2A)
- MT1G (metallothionein 1G)
- MT1X (metallothionein 1X)
- PLTP (phospholipid transfer protein)
- PRRC2C (proline rich coiled-coil 2C)
- RRS1 (regulator of ribosome synthesis 1)
- SEMA3C (semaphorin 3C)
- SETBP1 (SET binding protein 1)
- SPRR1B (small proline rich protein 1B)
- UCHL1 (ubiquitin C-terminal hydrolase L1)

Gene list: BRD-K65904652_-666_A375_6.0_h_10.0_um
